Organism: Homo sapiens
Source: Enrichr library LINCS L1000 Chem Pert
Set type: genes differentially expressed after treatment with a drug or compound
Resource: https://clue.io/

Up-regulated or higher (34):
SLC22A1, PLS3, SSTR3, SIKE1, C6orf62, GATA3, PSMB1, SLC29A1, POLD4, PTK2B, RFX1, ZNF821, PLXNA1, PLP1, ERC2, PLXDC1, ZNF91, ADH5, ARFRP1, CPNE6, ZNF83, RFPL2, FPGS, DENR, CD33,
SLC3A2, POU5F1P4, HTRA2, SNAPC3, ATP2B2, CDK6, ZNF862, HADHA, FDPS

Down-regulated or lower (39):
- PPFIBP2 (PPFIB scaffold protein 2)
- CD163 (CD163 molecule)
- GYG2 (glycogenin 2)
- AKAP13 (A-kinase anchoring protein 13)
- CLEC7A (C-type lectin domain containing 7A)
- ATG3 (autophagy related 3)
- STK38 (serine/threonine kinase 38)
- ERBIN (erbb2 interacting protein)
- CLEC1B (C-type lectin domain family 1 member B)
- CACNB1 (calcium voltage-gated channel auxiliary subunit beta 1)
- PDE4DIP (phosphodiesterase 4D interacting protein)
- ALDH9A1 (aldehyde dehydrogenase 9 family member A1)
- IL22RA1 (interleukin 22 receptor subunit alpha 1)
- ATXN10 (ataxin 10)
- IQSEC3 (IQ motif and Sec7 domain ArfGEF 3)
- HFE (homeostatic iron regulator)
- TAPBPL (TAP binding protein like)
- ANGPT2 (angiopoietin 2)
- CEACAM5 (CEA cell adhesion molecule 5)
- PEA15 (proliferation and apoptosis adaptor protein 15)
- TCF12 (transcription factor 12)
- CDC14B (cell division cycle 14B)
- APMAP (adipocyte plasma membrane associated protein)
- PTPRF (protein tyrosine phosphatase receptor type F)
- NPAT (nuclear protein, coactivator of histone transcription)
- RENBP (renin binding protein)
- ALDOA (aldolase, fructose-bisphosphate A)
- EIF5A (eukaryotic translation initiation factor 5A)
- SLC66A2 (solute carrier family 66 member 2)
- HTT (huntingtin)
- ARSD (arylsulfatase D)
- ZNF10 (zinc finger protein 10)
- ENPP1 (ectonucleotide pyrophosphatase/phosphodiesterase 1)
- PSMB1 (proteasome 20S subunit beta 1)
- MMP2 (matrix metallopeptidase 2)
- CLIP1 (CAP-Gly domain containing linker protein 1)
- TMEM161A (transmembrane protein 161A)
- KLK13 (kallikrein related peptidase 13)
- PPIA (peptidylprolyl isomerase A)

Set: CPC017 HEPG2 6H-talniflumate-10.0
